# Lumateperone (tosylate)_SW1417

Organism: Homo sapiens
Source: Harmonizome dataset Tahoe Therapeutics Tahoe 100M Perturbation Atlas
Set type: drug perturbation
Association: gene-drug perturbation associations by differential expression of gene following drug perturbation
Measurement: gene expression by RNA-seq

Lumateperone (tosylate) perturbation in SW1417 cell line (Tahoe Therapeutics)

Increased expression (100):
NPM1, DSPP, STT3B, DCBLD2, PPP1R15A, HSPA8, HSPA5, VCL, RAD21, NCKAP1, AFDN, SMAD3, ABTB2, NR1D2, USP9X, UBR5, HMGB2, UBQLN1, PICALM, SPTBN1, OGA, CTBP2, CTNNB1, EZR, HNRNPA2B1,
TES, HIVEP2, TOP2B, EEF1A1, PDIA4, FAR1, MYH9, NEDD4L, XPO1, EIF3A, MKRN1, BZW1, OSBPL10, HBP1, DDX3X, DIDO1, HNRNPH1, YWHAG, FAM13B, EPS8, PPP6R3, IFRD1, LRRC1, SERINC1, CAPZA2,
HSP90AB1, DYNC1H1, CRY1, SPAG9, ANO6, ATP13A3, APLP2, BTAF1, STAT1, ITGB1, CTNNA1, CORO1C, ATP2C1, TRIM44, EIF4A2, HYOU1, HNRNPM, EIF5, CRIM1, ECT2, TNPO1, DNAJC5, SPTAN1, CREB3L2, EXT1,
UBR4, SCAF8, TLN1, FAM107B, RBM33, YAP1, EZH2, KDM6A, ARHGAP42, HNRNPUL2, SUPT6H, PARD3B, FHIP1A, TMEM39A, ASPH, KAT6A, TNFRSF21, MAPK8, ZSWIM6, IPO7, DCUN1D3, NONO, MARCHF6, MEMO1, EIF4H

Decreased expression (100):
PTMA, GAPDH, FTL, MAML2, TMSB10, PABPC1, AGAP1, RPS6, ZMYND8, RPL35A, PPDPF, MACC1, NDRG1, HLA-A, EGR1, DLG1, ZBTB20, SDK1, HMGA1, ADNP, GNAS, RPS21, B2M, ITGB4, RPLP2,
RPS13, SERPINE2, PKM, CST3, EHBP1, ESYT2, EIF1, SCD, NFAT5, RPS19, CCND1, PERP, LOC112694756, RPS25, P4HA1, S100A6, RPLP1, EEPD1, GPRC5A, CTSD, SLC38A1, IMMP2L, ZNRF3, KPNB1, RPL8,
FNDC3B, FOSL1, CUX1, RPS29, LMNA, GMDS, RPL28, NFIA, TIMP2, RPL32, RPL34, CTNNA2, BAZ2A, FTH1, RPS11, SETD5, ACTN4, RPL37A, SBF2, EPB41L1, JUP, MXD1, SVIL, ATP1A4, ATP9A,
HM13, TAX1BP1, ERBIN, RPL30, ACTG1, SRRM3, RPL5, KRT18, GSTP1, SRRM2, POLR2A, SCAF11, IER3, IFITM1, PPARG, MYH14, RSF1, MAP1LC3B, RPL18, UBE2H, RAB7A, TPT1, DEK, RPL7A, CLDN4
